Gene list: RAPGEF1
Organism: Homo sapiens
Source: Harmonizome dataset CM4AI KOLF21J CRISPRi Gene Perturbation Atlas
Set type: gene perturbation
Association: gene-gene perturbation associations by differential expression of gene A following perturbation of gene B
Measurement: gene expression by RNA-seq
Rap guanine nucleotide exchange factor (GEF) 1. This gene encodes a human guanine nucleotide exchange factor. It transduces signals from CRK by binding the SH3 domain of CRK, and activating several members of the Ras family of GTPases. This signaling cascade that may be involved in apoptosis, integrin-mediated signal transduction, and cell transformation. Several alternatively spliced transcript variants of this gene have been described, but the full-length nature of some variants has not been determined. [provided by RefSeq, Jul 2008] (NCBI Entrez Gene Database, 2889)

Increased expression (279):
SLC26A4, VSTM2A, PROB1, UCP1, PLCH2, HSD3B2, GDNF, RSPO3, SCNN1G, GABRA6, SHCBP1L, GPR26, MYOM2, SERPINE1, SLC35G5, PCDHB6, MPEG1, CTRC, SLC46A2, SPINK7, CX3CL1, TMEM176A, NXPH4, BTK, TRIM10,
MAGEA2, PDIA2, PDYN, ARHGEF15, RFPL3, CXCL2, CRYGC, LBX2, B3GNT8, ATOH7, ACOT12, CLCN1, CPLX1, ITGB1BP2, SPACA1, SLC22A9, PRDM1, SLC10A5, MUC20, IDUA, OR5V1, TRPV6, ADAMTSL2, SFTPB, BHLHE40,
C1orf141, GMFG, MS4A15, LCN15, CLEC5A, NUDT18, ADAT3, S100A2, PMCH, SPMIP1, SMLR1, SLC2A5, PAPOLB, RDH8, BDKRB1, TTR, XKR3, ARMCX5-GPRASP2, GATA5, LTF, WDR93, PRG4, FMOD, OR9G4, DUSP8,
SPEGNB, THSD8, AGA-DT, SMIM45, GNG5B, DUSP29, RNF227, KASH5, CFAP119, PPP1R2B, HBG1, BGN, ABCB11, GDF6, GDF9, OR2A2, ERAS, SRL, HLF, HRH1, LAPTM5, CD5, PDE6A, TXLNB, SLC6A1,
SLC6A2, SLC6A3, PCDHA3, ARL5C, C1orf87, LRRC72, GPR132, FMR1NB, PGA3, C6, MTMR11, GSC, SLC9A3, NHLRC1, CBLN3, SCN10A, OR8D4, CARD18, NUTM2A, CCDC154, TMEM132D, AKR1B15, DNAJB13, APLNR, CDC20B,
PRSS38, CERKL, GSTA1, PDCL2, PCDHGB5, SERPINB8, PRSS51, GNG8, EFCAB12, RGSL1, TRIM7, ZP1, GPR62, FIBIN, ZC3H12D, QNG1, DGCR6, PSKH2, OR2F1, GABRR3, KLK5, EGR2, ANKS4B, DRD2, VWA7,
XK, CDH10, TAF7L, SCML4, CHRNA1, PRPH, ERICH6B, WFDC6, CALHM1, ITGAM, HPX, SLC47A2, ALOXE3, DCAF8L2, TGM4, TGM7, PADI1, PGM5, DSPP, ASCL1, TAS2R46, GPRC5A, EYA4, IL32, FAM151A,
AMPD1, ANKRD30B, GPD1, CLNK, STOML3, SLC34A3, NNMT, LPA, LHX6, PPEF2, ITGAD, WNT10B, FUT6, GOLGA8N, SMPD3, LAMP3, CLCNKB, CLCNKA, FKBP1C, TRPM1, UNC80, CNTN2, JAKMIP1, ADPRHL1, GLIPR1,
CLIP3, ZC3H10, XRCC5, CTU1, HEATR5A, TRO, BEST1, BEGAIN, ADRA2B, LDB2, PLA2R1, PHF8, FBXO10, NUDT4, ESRP1, SAFB2, ADGRV1, HBA1, C11orf87, UBE3B, OR2H2, EMILIN1, PTGDS, CFAP73, NPAS1,
ATP6V1G1, UNG, USP48, C1GALT1, SETD7, TNXB, POLR2I, NMRK1, SPON2, PARVB, CASP3, ELMO3, PACRGL, SF3B3, STK35, PBX3, OPRD1, SPTSSA, DPH5, SLC35F6, NKAIN3, TIA1, PPCS, SATB1, SNRNP48,
TPO, NHEJ1, ZNF507, CLVS2, HCN1, MKNK2, TRABD2A, TMSB4X, SPDYE17, PTGES3, NAP1L1, OVOL2, RBIS, EXOC5, TANGO6, CCR5AS, PPP3CA, LMAN2L, DERL3, ENO1, PPM1G, SURF6, LHFPL3, WWOX, SPEG,
IAH1, INF2, TNRC6A, SIT1

Decreased expression (105):
LOC112694756, TIGD6, CHRNB4, DNAAF3, BOLA1, OR56A1, GPR87, KCNK2, PTH1R, NACAD, HIGD1C, FIMP1, AP1G2, ANGPTL7, PPP1R12B, PPP1R3D, CFAP52, ELAPOR1, PNMA6A, KCNJ2, HLA-G, PCDHA4, CACNA1I, IP6K3, AGAP2,
PDCD1LG2, CALR3, C1QTNF3, JAML, P2RY12, FOXJ1, SYTL4, MAPRE3, HNRNPA0, ZNF334, PYCR2, ZNF487, SPAG7, TPBG, ZWILCH, RAPGEF1, POMT1, SMTNL2, WFDC10B, ADRA2A, ERC2, MRGBP, CREBZF, ZNF426, PAN2,
SLC10A1, CDHR1, DNAJB2, LDLRAD4, BIK, NRDC, FBXO8, DRC4, CTNNBL1, CYP11A1, H1-4, BRD2, MACO1, TPX2, CORO1B, ABHD11, XRCC2, RND3, CC2D2A, CAPG, CEP192, SMIM10L2A, NAE1, MACF1, COTL1,
RPRD1B, MRS2, DZIP1L, STAMBPL1, ADD1, URI1, NEK11, TMPO, RPL24, ABCF3, ZNF35, STX18, KIF9, TEX264, SDF2L1, AZI2, GABBR1, ATAD5, THAP11, KRABD3, DEPTOR, DPPA2, DIO2, ZNF461, SPATA21,
ZNF304, TUT1, PAQR7, FBXO31, TRANK1
